# LRRC58

Organism: Homo sapiens
Source: CM4AI KOLF21J CRISPRi Gene Perturbation Atlas, Harmonizome

Up-regulated genes (223):
ABCA9, ANKRD30A, COXFA4L3, ARMC6, GPR83, MORN5, PECAM1, SYCP2, CYTH4, HSD17B4, SMIM10, C22orf31, PRB4, FAM170A, COX7B2, SCRT1, LRRC3, NFAM1, DSG1, H2AC17, DDX4, CD38, PRDM9, PXT1, RBM44,
PRB1, CARNS1, CLDN5, PRSS38, ATP5MGL, HAO2, CES4A, SH3TC1, EVI5L, TEKT5, CNTN6, HECW2, LRRN4CL, ZNF804B, LGALS2, CAPS, FGF20, LOX, PCDHB6, C2CD4D, SACK1E, LAIR1, POTEJ, STAB1, TMEM271,
AGXT2, ORM2, HCK, LRRC49, FAM163A, MS4A18, CLEC1A, BCL7B, PRODH2, TCF21, RBM4, CLDN22, CNR1, LIPM, TAF6, C1orf87, MYOZ3, PTGFR, DLK1, GRK1, PRR18, LIPK, SEPHS2, SLC26A1, GGN,
HSDL1, SLC25A16, SAA4, CRAMP1, UCP1, ISOC2, GH1, ADAM20, LRRC71, CCL19, GPAT2, CYP2D6, CREM, SLC17A3, OR14A2, CYP4A11, B3GNT8, OTUD6A, FAM81B, FOXR1, PRICKLE4, LIPC, MIP, GAL3ST2, NLRX1,
SAMD11, MBOAT4, PDS5A, ARPP19, VXN, TMC2, USH1G, TNS4, OR52N5, NXNL1, TMPRSS5, TRPV6, NAT16, GPR55, RGS8, CHIT1, CSNK2A2IP, PLPP4, CFAP97D2, ZBTB9, NSUN7, MTURN, PIGH, HGFAC, FMR1NB,
AGR2, ANKRD55, GDF9, MS4A5, ASB6, MBNL3, ANKK1, ST6GALNAC1, PER3, IL12RB1, KIAA1755, ARL14EPL, EBLN1, GDF11, HTRA4, MR1, SULT6B1, ADRA1A, GATD3, NKX6-3, EDN2, ISL2, PCDHB12, CLCA1, EIF4G1,
KCNA1, LOC124900192, ZMAT2, MPEG1, PARVG, GMNC, AQP1, BAK1, BIRC5, FMOD, DNAJB13, CXCL2, CCDC198, PDCD1LG2, RIIAD1, MIA, HTR3B, SLC34A1, OR51B5, SLC6A13, TECTB, TMC3, KCNT1, ADAMTSL4, SLC22A9,
LGR5, ITGB7, PSD2, SLC2A2, UTS2B, SRI, IL27, BMAL2, KHDC1L, ASIC3, AHSG, CXorf58, SLC11A1, PADI1, TEX13C, PGAM5, NXPE1, PLA2G2E, DBH, OLIG3, PRR15L, GOLGA8K, CD53, OR8D4, MIOX,
ZMIZ2, PTPRF, PCDHGC4, TMPRSS3, DNAH8, LCNL1, FBXO40, ROBO4, ADGRF3, C8orf74, HRH1, DCT, PKDREJ, RICTOR, TXLNB, ALDOB, FAM240A, ARID4A, NXPE2, ADAT3, OASL, LOC114841035, GYPB
